MW-STK33-2C
Homo sapiens, Enrichr library LINCS L1000 Chem Pert Consensus Sigs

Set type: genes differentially expressed after treatment with a drug or compound
Resource: https://maayanlab.cloud/sigcom-lincs/#/Download

Up-regulated or higher (246):
BGN, KIF1C, HTRA2, TXNDC9, ITGBL1, COMP, GRIA2, KLHL9, IL7R, TCEAL9, NRG1, MAPKAPK3, FTO, DEFA5, LMCD1, SYNJ2BP, SRC, DLG5, SAMD9, NAT1, CHEK1, CCNB2, IFI44L, GPSM2, ITGAV,
SLC29A1, OXA1L, PDZK1IP1, E2F3, ARMCX2, ROCK2, IFI27, ASPN, TMEM204, RAB17, HNRNPA3, INA, CCN2, RGS5, DACH1, EIF2AK2, IFIT1, RAG1, LAGE3, PTP4A2, IFIT5, CRTAC1, ID1, LTB, S100A2,
FCGBP, INHBA, PTPRD, RFNG, GNAS, PBX3, TOX, MMP13, TRIM8, CAST, GIMAP6, CHRNA3, SRPRA, PODXL, GAPDH, RRM2, PHF20, LAMP3, CHAC1, ADIRF, IL13RA2, CACNA2D2, MLF1, FBXO11, HOXA10,
LIG1, PNMA8A, CDC45, FERMT1, UNC13B, AGRN, PTPN13, NR2F6, IFIT3, RPIA, ISYNA1, PCBP1, WT1, GNG11, RAB13, GINS2, ERBB4, CTSZ, PGAM1, LRRN3, GALNT6, HELLS, CDCA4, SPEN, PTGES,
USP7, MYO1B, CYFIP2, IFT22, MX1, AQP1, CDKN1B, TNFSF10, GUCY1A1, POMZP3, CREB1, TBCD, HERC6, CDC42EP3, MAGI2, PLEKHA5, NEBL, TRIM29, RAP2A, RANBP6, CEMIP, TSPYL5, ZNF423, SULF1, MYCL,
TRIM14, MXRA5, IFITM1, PCSK1, MMP7, COL11A1, EXOSC4, ZNF91, IFIH1, FKBP9, PLSCR1, SAC3D1, CDT1, ZMIZ1, KIF23, IFI6, ELN, ADD3, SOSTDC1, ASRGL1, DNAJC12, TNFSF13, HAT1, NPRL2, TRAF5,
F5, ASNSD1, CDC7, AQP3, ATP5F1E, IFT122, CCDC85B, UNG, TBXA2R, HOXD1, IQCE, BPHL, MICAL2, OAS3, DNTT, ZSCAN18, DSCC1, MCM10, PI3, SELL, MRPS16, HOXC6, CALM3, SLC25A14, TYRP1,
IRAK3, IRX5, DPEP1, DDAH1, ELMO2, SYNE1, MAP7, ATP10A, LZTFL1, TOB1, VANGL1, RBM8A, CEP57, CDC25A, PURA, NIP7, MSH6, MFAP3L, HERC5, FAH, NUCKS1, PRPF40A, OAS1, DHFR, STK10,
NPEPL1, STK38L, PDZRN3, MMP3, GTPBP8, RAD51, ASB13, ISG15, LRRC15, FOXC1, EMX2, CFB, GREM1, RFXANK, RSAD2, TPX2, HDAC9, RAD9A, MYH10, ADAR, IFI44, PIK3C2B, NDRG3, AHCY, CRABP2,
NTRK2, PPP1CB, LTBP2, PLS3, E2F5, OAS2, MAST4, ZC3HAV1, LARP1, CTSK, TCF7, LSM5, PLCB3, BEX3, KRT20, SEMA5A, CD1E, AGL, CHERP, CXADR, KCNS3

Down-regulated or lower (246):
IGF2BP3, KMO, RPS6KA5, KRT19, RNH1, NID2, HLA-DRB1, TBC1D9, HLF, FOXN3, GPX3, CD36, FGG, SLC38A1, RNPEP, TPD52L1, CRYBG1, MT1E, TF, ANXA3, HERPUD1, ARPP19, ENPP2, NPTN, PRKAR2B,
AKR1B10, DDIT3, COMMD10, LEPR, FOXF1, RAB7A, CDC42, BHMT2, MAGEA12, TSPAN7, MCL1, SDC2, BASP1, CD38, SLC26A3, APMAP, REEP5, CES1, BLVRB, SUPV3L1, DHRS2, UBE2E1, TCF4, FGB, RGS2,
CA2, RAB9A, TALDO1, HMG20B, BLNK, LRRC17, PTPRE, ALOX15B, S100P, ZFP36, ACSL3, RORA, PLEK, ADM, ABCC2, OSTM1, ATF3, AOX1, GPD1L, CYB5R2, LAMP5, CD55, RBM47, FN1, BCHE,
DNAJA3, DMD, CTSB, NDRG1, ANPEP, ODC1, EDNRB, PFKP, MSMB, TSPAN8, MYOT, PPP1R15A, SLC4A1, AKR1C2, HBP1, TCF21, ATG14, PCSK5, EZR, PRKCB, AHSP, TLE4, KLHL21, MAF, MT1H,
PLA2G7, SFRP1, IDI1, PRDX2, CHIC2, NEK7, OPN3, GATM, MTUS1, SLC16A1, ME1, LMO4, ZDHHC13, SPTSSA, GSTA1, MYBPC1, ETFA, CREG1, PEX11A, SOAT1, ALAS2, CITED2, SRGN, CSF2RB, ALB,
SERPINB2, CDK14, SELENOP, HSD11B1, STAR, CHMP4A, SV2B, SLC2A1, NEFH, CHST2, PTP4A1, ALOX5AP, ELOVL2, CYP2E1, PIR, SINHCAF, ORM1, AKAP7, ANKRD10, SERPINB9, ALDH3A2, CP, AGA, DUSP5, FGF13,
MAGEA6, CDC20, TLK2, IGSF3, HMGB2, HBD, MAPK1, ABCA8, CTSG, MAGEB2, KCTD9, ADH5, PHLDA1, RGS13, IRF8, PLK2, TTN, IGFBP5, NPTX1, P2RY14, FGL2, ANXA2, PHLDA2, IQGAP2, PDLIM1,
PROM1, RAD23B, TAC1, ABCG2, FAM3C, MT1M, HHEX, MAGEA3, TMED5, G6PD, ADH1C, HSPA6, NPIPB3, FABP7, NAMPT, RAB20, TRIB3, IER5, NEFM, SNX10, PLCB1, HTATIP2, ETNK1, ABHD3, ENO1,
SRPX, NLRP2, GPRC5A, AKR1C1, APOB, CLU, CDS1, PEG3, FLVCR2, GCLC, PLA2G2A, TFPI, S100A8, DAZAP2, CDO1, COL4A5, HCLS1, MAPK1IP1L, EPN2, HBB, MAN2A1, COCH, CTSL, TRAM1, AADAC,
CPM, AKR1C3, MT1G, SLN, C1QA, ANKRD12, GCLM, CD177, MS4A4A, DUSP1, LYVE1, GLRX, GPM6A, PTBP2, CCNG2, UGT2B28, FGA, TMEM176B, ANXA5, TMEM100, GNS
